Fluvastatin-94 mg/kg in Corn Oil-Rat-Liver-5d
Rattus norvegicus, Enrichr library DrugMatrix

Set type: genes differentially expressed in rat or human cells and tissues after a compound
Resource: https://ntp.niehs.nih.gov/drugmatrix/

Up-regulated or higher (273):
Aacs, Acaa2, Acadm, Acbd6, Acly, Acsl3, Acsl4, Acsm2, Acss2, Adh1c, Adora3, Akr1d1, Alb, Aldh3a2, Anpep, Apoa1, Apoa5, Arl4a, Tat, Atp1b1, Atp5pb, Atp5po, Atp6ap2, Atp6v0b, Atp6v1c1,
Babam2, Banf1, Bri3, Bsg, C4bpa, C4bpb, Canx, Capn15, Cavin3, Ccdc28a, Cd63, Chst10, Churc1, Cidea, Cltrn, Clu, Col4a1, Commd6, Comp, Comt, Comtd1, Cops9, Copz1, Cox14, Cox7a2l,
Cp, Cpn1, Cpt1a, Cpt2, Cstb, Ctss, Cyb5a, Cyb5b, Cyp51, Dapk1, Decr1, Defb1, Dhdds, Dhrs1, Dnajc3, Ebp, Ebpl, Egln1, Eif2ak4, Eif3h, Elovl6, Epcam, F5, Fabp1, Fabp2,
Fabp7, Fads1, Fads2, Farsb, Fasn, Fdft1, Fetub, Fgb, Fkbp11, Fxyd2, Gadd45a, Gda, Glyatl2, Gng13, Gpx3, Gsta2, Gsta3, Hacl1, Hadhb, Hao2, Hcfc1r1, Hmga2, Hmgcr, Hmgcs1, Hmgn3,
Hmox1, Hp, Hsd17b12, Hsd17b7, HSD3B, Hspa8, Hspb8, Hspe1, Iah1, Ibsp, Icam1, Idi1, Ipo7, Irf7, Isyna1, Kcna2, Pnp, Kmt2b, Lactb2, Lamp1, Lamtor1, Larp4b, Lcn2, Ldha, Ldhal1,
Lhpp, LOC120102456, LOC679725, Lrp2, Lss, Manf, Mat1a, Mbl1, Me1, Mfsd2a, Mgat3, Micos10, Mpnd, Mrpl17, Mrps25, Mrps7, Msmo1, Mtus1, Mvd, Mvk, Myh9, Ndufb11, Ndufb8, Nfe2, Nlgn2,
Nme2, Npc2, Npm1, Nptxr, Nsa2, Nsdhl, Nudt7, Oplah, Optn, Orm1, Pabir1, Pck1, Pecr, Pemt, Perp, Pfdn1, Pfdn5, Pgp, Pip4p1, Pklr, Plac8, Plbd1, Pld1, Plg, Plin3,
Plpp2, Pmvk, Pnpla2, Pold4, Popdc2, Ppcs, Ppp2ca, Proc, Psma1, Psma2, Psma4, Psma5, Psma6, Psmb10, Psmb7, Psmb9, Psmd3, Psmd4, Psmd6, Psme1, Psme2, Pxmp4, Rab11a, Rab5if, Rabep1,
Rad23b, Ran, Rcl1, Rdh11, Rexo2, RGD1565157, Ripk3, Rnaset2, Rpl23, Rpl39, Rps10, Rps11, Rps20, Rps6, Rraga, Rras, S100a16, Sar1b, Sc5d, Scn4a, Scp2, Sec11a, Secisbp2l, Sert1, Sesn1,
Sft2d1, Sigmar1, Slc22a18, Slc25a20, Slc2a2, Slc3a1, Slc4a4, Slc6a13, Smad5, Smim14, Sqle, Stap2, Stat3, Stbd1, Sub1, Sult1e1, Svip, Taldo1, Tbca, Tceal9, Tff3, Tfg, Timcc, Timm17a, Tmem11,
Tmem14c, Tmem254, Tmem256, Tmem97, Tns1, Tprg1l, Trappc6a, Trir, Tsku, Tyrobp, Ube2b, Ube2f, Ube2l6, Upb1, Usp18, Usp2, Vdac2, Vkorc1, Vmp1, Vps29, Vps36, Vps51, Wbp2

Down-regulated or lower (327):
Pttg1ip, Gbe1, Nr1h3, Pon1, Cept1, Ssr3, Gclc, Abcb11, Mdh2, Acox2, Bkgd, Rps3a, Furin, Uox, Nrep, Dab2ip, Ltap1, Cib2, G0s2, Rpsa, Cmpk1, Eef1b2, Clpx, Bckdhb, UGT1A6,
Atp5mc1, Carhsp1, Kank1, Ephx2, Otc, G3bp2, Crem, Sult2a1, Ang, Rps17, Akr1c14, Aadac, LOC100125365, Pxmp2, Aspg, Stard10, Nipsnap1, Slc22a1, Osgin1, Hal, Nt5e, Cd302, Abat, Sumo3, Cdip1,
Acadvl, C3, Mpst, Apoa2, Mrpl15, Rps19, Tmed7, Pah, Fbp1, Dgat2, Serpind1, Mrfap1, Maob, Hrg, Asgr1, Gstt3, Sdc2, Apoe, Rnls, F10, Atf3, Rps15, Prg2, Uqcc2, Cd14,
Cyp2f4, Gls2, Cxcl12, Slc25a25, Fndc3a, Lcat, Ctsc, Alas2, Usp3, Prodh1, Gjb1, Mocs1, Tm9sf2, Creld2, Cyp2c11, Gck, Dio1, G6pc1, Slc37a4, Cyp4f6, Acyp1, Apoc1, Sdhb, Urah, Akr7a3,
Aifm1, Tbce, S100a9, Spcs3, Kynu, Serp1, Apcs, Adss2, Tspan12, Rpl10, P4hb, Ivd, Asic3, Echs1, Slc22a7, Tst, Slco1a1, Fbxo7, Cdh1, Rnase4, Tmem150a, Ca5a, Dpyd, Acp2, Depp1,
Itih4, Slc16a1, Ca3, Napa, Mgst1, Qprt, Dcxr, Abcc6, Ap2m1, Kdelr2, Uso1, Dnpep, Prdx1, Atp5f1a, Pitpnb, Serpina3m, Pdlim1, Hnrnpm, Uqcrc2, Acaa1b, Ahcy, RGD1564906, Fbxw5, Ephx1, Rpl10a,
Hspa5, Il1rap, Slc38a3, Zfand6, Cyp3a23-3a1, Rack1, St3gal6, Mrps30, Rarres2, Prdx4, Xylb, Snrnp25, Acads, Slc10a1, Nupr1, Ier2, Cyp7a1, Hsd17b6, Mcrip2, Ppp1r3c, Srsf5, Pmpca, Rbp1, Prph, RGD1565889,
Macroh2a1, Acadl, Os9, Urod, C1qbp, Etfb, Ugp2, Sdf2l1, Rpl32, Adhfe1, Vtn, Hsd17b10, Baat, Macrod1, Ugdh, Mif, Rbm8a, Cyp2e1, Lypla1, Retsat, Slc66a2, Memo1, Id2, Slc27a2, Ubqln1,
Khk, Hsd17b2, Pgap6, Ppa1, Acsl1, Mxd4, Gckr, Cyp3a18, Rpl6, Oaf, Avpr1a, Mtarc2, Tmcc2, Zfp36l1, Xpo7, Atp5mc3, Gamt, Fahd2a, Cisd1, Sparc, Pdia4, Srd5a1, Abcb6, Serpina3c, Dhrs3,
LOC120101643, Atp5f1c, Gnmt, Anapc11, Mogs, Mpc1, Cdc50a, Tle5, Shmt2, Sod2, Haao, Psmg1, Asgr2, Atp5mc2, Gnpnat1, Nqo1, Cpb2, Lrp1, Azgp1, Gchfr, Naxd, Wfdc2, Nfe2l2, Nnt, Rps8,
Cops6, Cyp1a2, Ei24, Tmed9, Echdc2, Sccpdh, Gcgr, Ddc, Diaph1, Ubl3, Tgoln2, Amacr, Ugt2b15, Hibadh, Glul, Tent2, Pdia3, Fah, Gk, Alcam, Tmem205, Swi5, Prodh2, Itih3, Dhtkd1,
Rab29, Ak2, Fcgrt, Cul3, Slco2b1, Alad, Rnf10, Lipc, Ccdc47, Stt3b, Sephs2, Gc, Nit2, Eif5, Papss2, Adtrp, Fcna, Tpt1, Tnfaip1, Btg2, Rida, Gdi2, Insig2, Tcp1, Fbxo9,
Tmem176a, Ces1c, Cdo1, Map2k5, Abca8a, Klkb1, Cyp2c22, Selenop, Gstm1, Ftcd, Itpa, Creg1, Stac3, Derl1, Gucy1b2, Rpl12, Rab38, Myd88, Selenof, Tmed2, Tfrc, Cyp2a2, Vegfa, Pgrmc1, Pon2,
Sec23b, Marchf6
